# Imiquimod (hydrochloride)_NCI-H661

Organism: Homo sapiens
Source: Harmonizome dataset Tahoe Therapeutics Tahoe 100M Perturbation Atlas
Set type: drug perturbation
Association: gene-drug perturbation associations by differential expression of gene following drug perturbation
Measurement: gene expression by RNA-seq

Imiquimod (hydrochloride) perturbation in NCI-H661 cell line (Tahoe Therapeutics)

Increased expression (100):
IMMP2L, ZNF292, NCKAP1, ITGAV, KMT2C, COL5A2, SHROOM3, EEF2, ERBB4, KDM3A, PEG10, ZFAND3, HSP90AB1, MTF2, PPP4R1, COL11A1, NFKBIA, KMT2E, HDAC9, DST, MYH9, TMEM64, RPL3, MYO10, SPAG9,
QKI, SEMA3C, CCN2, LAMC1, RHEB, TSC22D2, CALU, MKLN1, EEF1A1, PCBP2, H1-5, YES1, ELF2, LUC7L3, ATP5F1B, ENAH, HNRNPH3, CCNL1, CFL2, APP, PPP1R12A, ADAM9, PDGFC, SYT1, RERE,
SEMA3E, CNOT4, PHIP, WDR43, GJA1, MRPS30, ADGRV1, NONO, SOX5, CALCR, RALGAPA1, HMGCS1, CADM2, GASK1B, NCOR2, ADGRL2, HNRNPK, SRP54, TMSB4X, NFAT5, HNRNPA1, RASAL2, RSRC2, PDS5B, TRIO,
UBC, CDH6, NPM1, PDIA6, ADGRL3, PICALM, MON2, PER1, DDX3X, TARS1, AKAP9, GPBP1, CTNNA2, HNRNPU, GULP1, YAP1, MB21D2, WAC, UBR5, POTEF, MYH10, HSPD1, TBC1D12, SMCHD1, RPL4

Decreased expression (100):
- VIM (vimentin)
- GAPDH (glyceraldehyde-3-phosphate dehydrogenase)
- HSPA5 (heat shock protein family A (Hsp70) member 5)
- PTMA (prothymosin alpha)
- RPLP1 (ribosomal protein lateral stalk subunit P1)
- RPS8 (ribosomal protein S8)
- RPS16 (ribosomal protein S16)
- TMSB10 (thymosin beta 10)
- HSP90B1 (heat shock protein 90 beta family member 1)
- ACTG1 (actin gamma 1)
- NUCKS1 (nuclear casein kinase and cyclin dependent kinase substrate 1)
- PABPC1 (poly(A) binding protein cytoplasmic 1)
- RPS6 (ribosomal protein S6)
- GNAS (GNAS complex locus)
- RPS19 (ribosomal protein S19)
- TPT1 (tumor protein, translationally-controlled 1)
- ARL6IP1 (ARL6 interacting reticulophagy regulator 1)
- MKI67 (marker of proliferation Ki-67)
- PCDH9 (protocadherin 9)
- MARCKS (myristoylated alanine rich protein kinase C substrate)
- RPL35A (ribosomal protein L35a)
- RPS21 (ribosomal protein S21)
- RPS24 (ribosomal protein S24)
- PAFAH1B1 (platelet activating factor acetylhydrolase 1b regulatory subunit 1)
- RPL31 (ribosomal protein L31)
- NPAS3 (neuronal PAS domain protein 3)
- RPL12 (ribosomal protein L12)
- COL1A2 (collagen type I alpha 2 chain)
- ZFR (zinc finger RNA binding protein)
- YWHAB (tyrosine 3-monooxygenase/tryptophan 5-monooxygenase activation protein beta)
- NALF1 (NALCN channel auxiliary factor 1)
- HMGB1 (high mobility group box 1)
- RPS12 (ribosomal protein S12)
- CENPF (centromere protein F)
- SLC5A3 (solute carrier family 5 member 3)
- TOP2A (DNA topoisomerase II alpha)
- RPS2 (ribosomal protein S2)
- SMC4 (structural maintenance of chromosomes 4)
- RPL38 (ribosomal protein L38)
- RPL34 (ribosomal protein L34)
- BMPR1A (bone morphogenetic protein receptor type 1A)
- RPS25 (ribosomal protein S25)
- RPLP0 (ribosomal protein lateral stalk subunit P0)
- CALR (calreticulin)
- MAP1LC3B (microtubule associated protein 1 light chain 3 beta)
- SLC38A2 (solute carrier family 38 member 2)
- RPL36 (ribosomal protein L36)
- PHF3 (PHD finger protein 3)
- IRF2BP2 (interferon regulatory factor 2 binding protein 2)
- CDH19 (cadherin 19)
- FN1 (fibronectin 1)
- RPS3 (ribosomal protein S3)
- NDRG1 (N-myc downstream regulated 1)
- YWHAZ (tyrosine 3-monooxygenase/tryptophan 5-monooxygenase activation protein zeta)
- RPL37A (ribosomal protein L37a)
- LOC102724023 (glutamine amidotransferase class 1 domain containing 3B)
- GBE1 (1,4-alpha-glucan branching enzyme 1)
- RPS27 (ribosomal protein S27)
- S100A10 (S100 calcium binding protein A10)
- ACBD3 (acyl-CoA binding domain containing 3)
- EIF1 (eukaryotic translation initiation factor 1)
- LRRFIP1 (LRR binding FLII interacting protein 1)
- HSPB1 (heat shock protein family B (small) member 1)
- PTGES3 (prostaglandin E synthase 3)
- ZC3H13 (zinc finger CCCH-type containing 13)
- HSP90AA1 (heat shock protein 90 alpha family class A member 1)
- UBE2R2 (ubiquitin conjugating enzyme E2 R2)
- ZSWIM6 (zinc finger SWIM-type containing 6)
- WDR45B (WD repeat domain 45B)
- CSE1L (chromosome segregation 1 like)
- PAIP2 (poly(A) binding protein interacting protein 2)
- RPS14 (ribosomal protein S14)
- OGA (O-GlcNAcase)
- KNL1 (kinetochore scaffold 1)
- BRWD1 (bromodomain and WD repeat domain containing 1)
- EP400 (E1A binding protein p400)
- ID1 (inhibitor of DNA binding 1)
- CNRIP1 (cannabinoid receptor interacting protein 1)
- EIF4G3 (eukaryotic translation initiation factor 4 gamma 3)
- SLC38A1 (solute carrier family 38 member 1)
- RPS13 (ribosomal protein S13)
- FOXP2 (forkhead box P2)
- MDK (midkine)
- ARF1 (ARF GTPase 1)
- PHF21A (PHD finger protein 21A)
- TNRC6B (trinucleotide repeat containing adaptor 6B)
- DCAF7 (DDB1 and CUL4 associated factor 7)
- ARID4B (AT-rich interaction domain 4B)
- SBF2 (SET binding factor 2)
- ERC2 (ELKS/RAB6-interacting/CAST family member 2)
- RPL32 (ribosomal protein L32)
- BTBD3 (BTB domain containing 3)
- FTH1 (ferritin heavy chain 1)
- USP1 (ubiquitin specific peptidase 1)
- NBEAL1 (neurobeachin like 1)
- SERPINE2 (serpin family E member 2)
- CHD1 (chromodomain helicase DNA binding protein 1)
- ACBD6 (acyl-CoA binding domain containing 6)
- PRKRIP1 (PRKR interacting protein 1)
- SOS1 (SOS Ras/Rac guanine nucleotide exchange factor 1)
